# CPC002 HCC515 24H-aminopurvalanol a-10.0

Organism: Homo sapiens
Source: Enrichr library LINCS L1000 Chem Pert
Set type: genes differentially expressed after treatment with a drug or compound
Resource: https://clue.io/

Up-regulated or higher (70):
- ACSF2 (acyl-CoA synthetase family member 2)
- ADA (adenosine deaminase)
- ADCY2 (adenylate cyclase 2)
- AFF1 (ALF transcription elongation factor 1)
- AIRIM (AFG2 interacting ribosome maturation factor)
- APOE (apolipoprotein E)
- ASRGL1 (asparaginase and isoaspartyl peptidase 1)
- BABAM2 (BRISC and BRCA1 A complex member 2)
- BTBD2 (BTB domain containing 2)
- CALD1 (caldesmon 1)
- CAV2 (caveolin 2)
- CBLL1 (Cbl proto-oncogene like 1)
- CCDC25 (coiled-coil domain containing 25)
- CCDC30 (coiled-coil domain containing 30)
- CCL25 (C-C motif chemokine ligand 25)
- CHM (CHM Rab escort protein)
- CLASP2 (cytoplasmic linker associated protein 2)
- CORT (cortistatin)
- COTL1 (coactosin like F-actin binding protein 1)
- CROCC (ciliary rootlet coiled-coil, rootletin)
- CRTC3 (CREB regulated transcription coactivator 3)
- CRY2 (cryptochrome circadian regulator 2)
- CUL5 (cullin 5)
- DCAF10 (DDB1 and CUL4 associated factor 10)
- DCAF11 (DDB1 and CUL4 associated factor 11)
- DGAT1 (diacylglycerol O-acyltransferase 1)
- DPM3 (dolichyl-phosphate mannosyltransferase subunit 3, regulatory)
- DPT (dermatopontin)
- DSTNP2 (DSTN pseudogene 2)
- DTNA (dystrobrevin alpha)
- EEF1D (eukaryotic translation elongation factor 1 delta)
- EHD2 (EH domain containing 2)
- EI24 (EI24 autophagy associated transmembrane protein)
- ELP4 (elongator acetyltransferase complex subunit 4)
- FGA (fibrinogen alpha chain)
- FRS2 (fibroblast growth factor receptor substrate 2)
- FRY (FRY microtubule binding protein)
- GLO1 (glyoxalase I)
- HAVCR1 (hepatitis A virus cellular receptor 1)
- HIGD1B (HIG1 hypoxia inducible domain family member 1B)
- HIGD2A (HIG1 hypoxia inducible domain family member 2A)
- HSPA1L (heat shock protein family A (Hsp70) member 1 like)
- HUS1 (HUS1 checkpoint clamp component)
- HYAL4 (hyaluronidase 4)
- IGSF3 (immunoglobulin superfamily member 3)
- IKBKB (inhibitor of nuclear factor kappa B kinase subunit beta)
- IMPDH1 (inosine monophosphate dehydrogenase 1)
- IRS4 (insulin receptor substrate 4)
- JUN (Jun proto-oncogene, AP-1 transcription factor subunit)
- KBTBD11 (kelch repeat and BTB domain containing 11)
- KIN (Kin17 DNA and RNA binding protein)
- LOXL1 (lysyl oxidase like 1)
- NALF2 (NALCN channel auxiliary factor 2)
- NPHP4 (nephrocystin 4)
- NUP93 (nucleoporin 93)
- OLFML2B (olfactomedin like 2B)
- PKP3 (plakophilin 3)
- PLPP3 (phospholipid phosphatase 3)
- POLE2 (DNA polymerase epsilon 2, accessory subunit)
- PTK2B (protein tyrosine kinase 2 beta)
- RNF19A (ring finger protein 19A, RBR E3 ubiquitin protein ligase)
- RSU1 (Ras suppressor protein 1)
- SNAP25 (synaptosome associated protein 25)
- STK10 (serine/threonine kinase 10)
- TAF1D (TATA-box binding protein associated factor, RNA polymerase I subunit D)
- TAX1BP1 (Tax1 binding protein 1)
- TM4SF1 (transmembrane 4 L six family member 1)
- TRIM13 (tripartite motif containing 13)
- VWA7 (von Willebrand factor A domain containing 7)
- ZNF821 (zinc finger protein 821)

Down-regulated or lower (196):
DNAJC4, BMAL1, CENPC, RPN1, AKR1C1, GPAA1, ATP6AP2, CRK, BHLHE40, HAMP, H2AC8, FRAT2, ATP2A3, FAM215A, BAD, PPWD1, ALOX12B, STK25, DUSP3, ARHGDIB, COMT, GK, AKAP9, ATG4B, CD84,
AQP1, CLEC1B, BTN3A1, GPATCH3, COL11A2, EED, GUK1, ACOT13, COL4A6, ADGRB3, H2AZ2, HNRNPC, ADAMTS9, HMGCR, ARSB, COA1, AMD1, IPO9, YJU2, ANXA2, TIMM17B, LILRB3, OXCT1, BTC, ARL2,
HNRNPH2, FGFR3, DPY19L2P2, CAPRIN1, GNB3, LSR, ANXA5, ADCY1, ATF7IP, GUCA2B, EIF4EBP1, SACK1E, EPAS1, HROB, DCAKD, ATP6V0C, CYP2D6, DAXX, BTBD7, CD86, STAT5B, CNIH1, APPBP2, GABRG2, DTNA,
AMH, ARHGAP26, CTBP2, BZW1, ARMC8, ASB1, ZC2HC1C, CALU, CNOT4, ESS2, ARHGEF40, KDELR2, CENPA, CD47, AP4S1, PRPF18, ADRB2, ANKRD27, COL10A1, AP1M2, ABCC8, NGRN, FERMT2, DNAJC1, BNC2,
CHKA, DNAJC9, C2CD2, CDV3, FGFR2, AKR7A3, APOA1, TFDP1, FGF18, LAGE3, FUBP1, EGFR, XBP1, GPR25, ASGR2, COASY, BOP1, GTF2A1, CDKL5, ARL1, ANXA3, ACTB, SMNDC1, GSTA1, CES3,
ALDOA, CIC, PXN, CPNE6, ATP5MJ, MAPKAPK5, AMACR, FXYD3, GDF2, ANO10, CLTC, ATP8B4, ITGB5, ASNS, EIF4G1, ADAM5, AURKA, ANKRA2, ALDH9A1, CADM4, JMJD6, BMP1, EFCAB11, ARFGEF2, RFX5,
BBIP1, ALOX12, VAMP3, ELMO1, CCND2, GUCY1A2, DBN1, GGA2, FOLH1, RPL39L, GRK3, APAF1, UTP25, CLDN9, EML3, H2AC6, FUT2, COL5A1, ATP6V1D, CDH18, FAM149B1, CASKIN2, CIAO3, ALG12, CDC16,
BID, GFI1B, FRAT1, PSME2, SH3BP5, ADGRE3, DEGS1, BLCAP, RPS6KA1, AAGAB, GPX7, GMIP, TRAM2, EIF1AX, ARPC2, HOXC4, TEDC2, CACNB1, UBE3B, MRM2, POU3F2
